Organism: Rattus norvegicus
Source: Enrichr library DrugMatrix
Set type: genes differentially expressed in rat or human cells and tissues after a compound
Resource: https://ntp.niehs.nih.gov/drugmatrix/

Up-regulated or higher (342):
Poglut3, Anp32e, Fyco1, Rxrg, Pdk1, Arl6ip5, Btg2, Akt2, Herpud1, Csrp3, Sertad1, Mccc1, Resf1, Plcg1, Sema6b, Cidea, Me3, Chchd3, Tob2, Mxd4, Xirp1, Pgap6, Ptpn11, Jam2, Sesn1,
Ankrd10, Trim63, Rbm39, Ak3, Tnfsf12, Msl3, Clk4, Slc25a3, Akt1, Pdlim3, Mrpl18, Tmed2, Ndufb7, Anxa5, Acaa2, Scn7a, Furin, Dab2ip, Dsp, Atf3, Inpp5a, Myo9b, Sik1, Mavs, Mfn1,
Smpd1, Rrad, Cpt2, Eif3h, LOC100910558, Actn2, Dcxr, Cacna2d1, Apoe, Phpt1, Tmem38a, Afg3l2, Lyve1, Zfp36l2, Nit2, Fth1, Gpr21, Clu, Nek7, Psmb7, Fabp4, Ndufa10l1, Tnnt2, Ccdc141, Clic5,
Txnip, Folr1, Spag9, Lamb2, Zcchc7, Cnot10, Cblb, Samm50, Ctsh, Rbis, Rpl10, Mfn2, Nop53, Tmem212, Rack1, Tgm2, Ankmy2, Gda, Rnf7, Stk10, Pcca, Cbfb, Bckdk, Tmem252, Pmpca,
Cycs, Abra, Nomo1, Ctnnal1, Cops2, Sult1a1, Dram2, Rab11fip5, Ppfibp1, Cabcoco1, Hnrnpm, Lrg1, Ergic1, Cox7b, Pdlim1, Fitm1, Hspb7, Atp6v1f, Nlgn2, Lmcd1, Agpat1, Dot1l, Nrbp2, Htra3, Psmd2,
Ccn2, Glul, Arl8b, Idh3g, Ctsf, Dhrs7c, Myh9, Slc7a6, Il16, Qki, Fat1, Srsf5, Fhl1, Rock2, Cd36, Mybpc3, Phlda1, Slc6a8, Tmem65, Cpt1b, Ehd2, Gpihbp1, Mgp, Atp5f1d, Pdk2,
Fgf9, Stt3b, Hectd1, Depp1, LOC100125365, Khdc4, Nnt, Rpl6, Lmod2, Bckdhb, Urod, Dock9, Ldhb, Kgd4, Plaat3, Acox1, Exosc4, Cops4, Atp1b1, Bri3, Fam107a, Mypn, Numa1, C1qc, Atp2b1,
Atp5pb, Ptp4a3, Hadh, Hspa8, Gadd45a, Cdk19, Cs, Cdv3l1, RGD1564906, Dkk3, Adprhl1, Tcea3, Klf9, Ldb3, Tcp11l2, Gclm, Tspan3, Pnpla2, Hipk2, Ndufa5, Vegfa, Neurl2, Tmem134, Rpl39, Timm13,
Usf2, Spink8, Aldh6a1, Clic2, Tsc22d3, Kank1, Cox8b, Ybx1, Rps20, Bola1, Man1c1, Shank3, Tmod1, Plat, Slc3a2, Gstp1, Atp5mf, Pdk4, Ubqln4, Penk, Oas1k, Map1a, Ctla2a, Got2, Hrc,
Mylk3, Timp4, Nek9, Coq3, Retreg1, Lamp1, Sorbs1, Per1, Ppp1cb, Mdh2, Ccng1, Gfpt2, Ube2b, Prodh1, Rnasek, Abcc1, Mpst, Efr3a, Zfp36, Hadhb, Adamts1, Ncoa1, Vdac3, Rps6, Lgals3,
Acadm, Ifrd1, Nexn, Eif5b-ps1, Stat3, Pccb, Zfp189, Ivns1abp, Scn1b, Fgl2, Cdadc1, Ifngr1, Cebpd, Nr0b2, Ckm, Obscn, Ldhal1, Vwf, Rac1, Glod5, Acads, Tnfrsf12a, Acadl, Ptcd3, Acat1,
Cyp4b1, Rapgef5, Tgoln2, Ivd, Dennd5a, Use1, Rtn1, Acad8, Myl3, Alpk3, Golga7, Akr1a1, Myh11, Alas1, Acsl1, Tarbp2, Son, Irf2bpl, Fos, Spsb1, Arrdc2, Cox6a2, LOC120101643, Rab11b, Wbp2,
Inha, Smarcc1, Eif4ebp1, P2rx5, Cd63, Bzw2, Acacb, Ccl5, Ppp2ca, Selenbp1, Pde4dip, Slc12a7, Palm2akap2, Bag3, Decr1, Kdelr1, Sgcb, Hprt1, Enc1, Npm1, Dusp11, Pdp1, Eif5, Txndc15, Slpi,
Napg, Spop, Srsf11, Cox5a, Rpl10a, Ttc13, Vdac2, Rps19, Selenow, Chkb, Eif4g2, Retsat, Tmem184c, Tbc1d7, Psme4, Apobec1, Wbp1l

Down-regulated or lower (258):
Acta1, Acta2, Adam10, Adam15, Adprs, Agl, Alas2, Amfr, Apln, Araf, Arid2, Atp5f1a, Atp5f1c, Atp5mc1, Atp5mc2, Atp5mc3, Atp6ap2, Atp6v1a, Atp6v1c1, Banf1, Bmal1, Bola3, Bsg, Btbd1, C1qbp,
C20h6orf136, Ca14, Casq1, Cav1, Cavin1, Cavin2, Cavin3, Cc2d1b, Ccnd2, Cdc42, Cdc5l, Chpt1, Churc1, Cisd1, Clcn1, Coa5, Col4a1, Col5a1, Col6a3, Cops9, Cox14, Cox7a2l, Csde1, Cul3, Cxxc5,
Ddit4l, Ddx6, Desi2, Dhrs11, Dlc1, Dmac1, Dnpep, Doc2g, Dus1l, Dusp2, Dusp7, Dynlt3, Eef1b2, Eef1g, Egln1, Eif2s2, Eln, Emc6, Etfb, Fads3, Fam120a, Fech, Fhl2, G0s2, Gabarap,
Gbe1, Gfm1, Gja1, Gnb1, Gpc1, Gpn1, Gpx3, Grn, Guk1, Habp4, Hbs1l, Hcfc1r1, Hhatl, Hibadh, Higd2a, Hk1, Hmgn1, Hopx, Hspb3, Hspb6, Hspb8, Hspe1, Id3, Igfbp5, Immt,
Iqsec2, Irx4, Isg20l1, Itgb1bp2, Itm2c, Kansl2, Khk, Pnp, Kmt2b, Lage3, Lamtor1, Lamtor3, Lamtor4, Ldha, Lgals1, LOC690109, Ltap1, Lum, Macrod1, Mag, Manf, Marcksl1, Mcrip2, Mfge8, Micos10,
Mlip, Mmp15, Mrfap1, Mrpl10, Mrpl17, Mrpl28, Mrpl4, Mrpl41, Mrpl42, Mrpl43, Mrpl45, Mrps16, Mrps24, Mrps5, Mrps7, Mrps9, Mtch2, Mtx2, Myadm, Nap1l4, Napa, Ndufa3, Ndufaf8, Ndufb11, Ndufb5,
Ndufs2, Ndufs7, Nid2, Nptxr, Nrbp1, Nrep, Ntmt1, Pabir1, Pacc1, Pacsin3, Paqr6, Pcsk6, Pcsk7, Pdia3, Pecr, Perp, Pgam1, Pgk1, Phb2, Pkdcc, Pkp2, Pla2g5, Pln, Pmm2, Pmvk,
Ppa1, Ppif, Ppp2r1b, Prc1, Prpf6, Prph, Psma4, Psmb10, Psmd6, Pth2r, Pts, Pttg1ip, Pxdn, Rangrf, Rarres2, Rbpms, Rdm1, Rere, Rhot1, Rnpep, Rpl23, Rpp14, Rps10, Rps8, Rraga,
Rtl8a, S100a16, Sar1b, Sdcbp, Sdhb, Sdhd, Selenof, Serf2, Sert1, Sf3b2, Sh3bgr, Slc25a4, Slc38a2, Smad5, Smyd2, Snw1, Sox18, Sparc, Sparcl1, Src, Sub1, Syncrip, Tacr1, Tagln2, Tfrc,
Thada, Timm10, Timm17a, Timm21, Timm23, Tle5, Tmcc2, Tmem11, Tmem147, Tmem204, Tnni3, Tns1, Tomm22, Tpm1, Tpm4, Tpt1, Trnt1, Ttn, Tuba1b, Tubb4b, Tubb5, Ube2f, Ubl3, Uqcc1, Uqcrc2,
Uqcrh, Usp5, Vim, Wdr1, Wdr83os, Wsb2, Ybx3, Ywhag

Set: Amitriptyline-160 mg/kg in Water-Rat-Heart-3d
